# BYSL

Organism: Homo sapiens
Source: Harmonizome dataset LINCS L1000 CMAP CRISPR Knockout Consensus Signatures
Set type: gene perturbation
Association: gene-gene associations by differential expression of gene A following perturbation of gene B
Measurement: gene expression by L1000 assay

bystin-like. Bystin is expressed as a 2-kb major transcript and a 3.6-kb minor transcript in SNG-M cells and in human trophoblastic teratocarcinoma HT-H cells. Protein binding assays determined that bystin binds directly to trophinin and tastin, and that binding is enhanced when cytokeratins 8 and 18 are present. Immunocytochemistry of HT-H cells showed that bystin colocalizes with trophinin, tastin, and the cytokeratins, suggesting that these molecules form a complex in trophectoderm cells at the time of implantation. Using immunohistochemistry it was determined that trophinin and bystin are found in the placenta from the sixth week of pregnancy. Both proteins were localized in the cytoplasm of the syncytiotrophoblast in the chorionic villi and in endometrial decidual cells at the uteroplacental interface. After week 10, the levels of trophinin, tastin, and bystin decreased and then disappeared from placental villi. [provided by RefSeq, Jul 2008] (NCBI Entrez Gene Database, 705)

Increased expression (250):
FGF13, S100P, CEP15, AZGP1, CXCL12, NFATC3, CEACAM6, TBX3, FIS1, APOD, SPRED2, ZBTB18, COL14A1, CLC, C7, DEFA4, HNMT, CCND2, TOX3, GATM, DUSP5, VAMP1, RAB38, TNC, FXYD6,
CDC42EP3, ENPP2, PRG2, PLAT, TRIB2, MARCKS, FXYD3, MSMB, TTN, OLFM4, IGF1, MPO, RTN2, MSMO1, STK26, SLC5A6, CCNG2, CPA3, COPS7A, CCL19, TIMM17B, XIC, GGH, SFRP1, WNT5A,
ANK2, PBX1, CDS1, TARP, SEMA3C, ACTA1, PBX3, SCGB1D2, FABP7, SNAI2, PDGFC, AADAC, MME, LYST, NEFH, AOX1, AKR1C3, GPM6B, ACE2, IFI44L, CLCA2, PALLD, ADH1B, AKR1B10, IFI27,
GALC, LPXN, ARG1, CSTA, KRT23, ACKR1, LTF, CLDN8, CTSG, HPGD, DES, ARL4A, CRYBG1, TSPAN7, NES, RAB11FIP2, ACTA2, KYNU, GRB7, RUFY3, MS4A3, A2M, PTN, ROBO1, FABP4,
PON2, S100A14, AGTR1, TRIM29, KRT5, LYPD3, RPS6KA2, HSD17B2, DNASE1L3, LAMP2, SCGB2A2, TP63, STK17A, RIN2, P2RY14, S100A7, SPINK1, CSF2RB, BIRC3, BPI, CHN1, GET1, CXCL13, ADIRF, NXT2,
FGFR3, PDGFRA, JCHAIN, CYP3A4, THY1, COL15A1, BASP1, KIFAP3, SLC15A2, MAGED1, TCN1, PLEK, RARRES1, SMPDL3A, PDLIM5, SERPINB5, DST, ALCAM, RNASE3, CD59, KRT6A, SSPN, SLC39A6, PEA15, CYP4B1,
MREG, SELENOP, CCL21, PALMD, SERPINF1, CNN3, TYRP1, CCR7, DCK, PTPRN2, PID1, POPDC3, PLEKHF2, ALDOB, LUM, PFDN4, IL1R1, KRT81, HSD11B1, KLHL41, FHOD3, TFPI, DCN, PEG3, MAMLD1,
RGCC, TSPAN13, RSRP1, TMEM106B, PLAGL1, IRF9, UBL3, TUBB2A, PAGE4, EDEM3, TCAP, TSPAN6, BHLHE41, CCNB2, ITGA4, DHCR24, AZU1, MAF, TMEM131L, CYB5A, UBE2J1, CETN2, CHRDL1, HIGD1A, CEACAM1,
STOM, LDB2, IFI44, LDB3, DLK1, TXNDC9, LY6D, ABCB6, HEPH, MYBPC1, GABARAPL2, LHFPL6, GPR87, KCTD3, MGAM, FAM3C, GAREM1, AKAP7, RBX1, CD209, PRKCB, KRT14, MINPP1, TIMP3, G3BP2,
TMEM254, ANKRD46, PIGN, KAT2B, MAP4K3, ID4, SKP2, KPNA3, C1orf115, CST7, IDI1, CCL22, ENPP4, PILRB, BEX1, CDK14, KLK6, UGT2B28, PLPP1, OLFM1, CLIC2, TMEM100, DKK3, NLGN4X, CPOX

Decreased expression (249):
CA12, TIMM22, ADM, PLAAT3, KRT18, PTK2, CASP2, CD9, HSPB1, RGS4, MYH10, BMP4, EIF5A, BSG, CNPY3, SH3TC1, STXBP2, EPCAM, MYOF, HS2ST1, IFITM3, EIF2S3, HNRNPL, PLEKHM1, THBS2,
CD14, CYBA, TNFRSF10B, RRBP1, ETFB, ZNF91, HSPA1A, LOXL2, IFITM2, PLIN2, ZNF395, SLC12A8, PLK1, RETREG1, LYL1, RFC2, PITX1, RNF130, COL9A3, NVL, HSPA6, CALR, F2RL1, SIGIRR, SLPI,
BCAT1, POLR2I, ATP6V0E2, STK39, GNAS, BGN, DSP, CHAC1, CDK2AP2, ASS1, BMP2, DNTT, MAL, PFKP, PRAME, HMOX1, TFPI2, ADGRE5, TSEN34, ESR1, CGA, PHLDA2, PDE10A, GMDS, CTSL,
NNMT, UBE2S, MFAP2, CD55, MICB, MBOAT7, CD4, ERBB3, PSMF1, PROM1, TGFB1, VNN1, ANP32B, SLC11A1, KLK11, FXYD5, CTSB, TLE5, RBPMS, EPS8L2, IFITM1, MYO6, COL9A2, MECOM, ZNF665,
PLAAT4, EVI2A, OVGP1, CNOT3, BBX, PPP1R15A, KRT8, DPP4, IGFBP1, ABHD14A, CEBPG, LMO2, DDAH2, ZSCAN18, NANS, PLAUR, LZTS3, PRDX1, DDRGK1, ENO2, CXCL14, PLIN3, DNASE2, HNRNPH1, FZD2,
SCG5, LAMB1, STC2, FBP1, RBM34, SLC3A1, LIMS1, CBS, NOP56, SIRT3, ARFIP2, AKIRIN1, SERPINB1, PODXL, PARVA, RRS1, SLC39A8, CTSD, HRAS, MRPL23, IFI30, CLDN3, RAB5C, EGR1, NID2,
TNFSF4, NUTF2, MRPL17, PRB1, CTNNB1, DBN1, TUBB6, CD163, SPATA20, ITPK1, CX3CR1, NSMF, CD37, HACD2, FOXD1, TBCC, TOX, BAD, EXT1, TDO2, FBXO11, WFDC2, FXYD2, IPO7, TRIB3,
TLN1, CARMIL1, NUAK1, CCND3, ZNF544, GPRC5A, POLR2D, VSIG4, DDR2, PLOD2, SSR3, CARS1, SCNN1A, HYOU1, PXDN, LTBP2, PKN1, BAG1, TXLNA, HTRA1, NDRG1, CEPT1, GTF2F1, TESC, ALDH1A1,
GDF15, INHBA, GPR88, GALNT6, ABHD11, MZT2A, CARHSP1, ATP9A, VAMP8, GPX3, PHGDH, MAGEA3, HEXB, WWC3, STT3A, SORBS3, BRD2, SEL1L3, LCN2, PRB4, KLF9, GALNT2, MICAL2, ADGRG6, OSBPL10,
HAVCR1, U2AF1, G6PC3, ERAP2, UBE2M, RAB8A, CAVIN1, POSTN, SNHG32, TBC1D2, CALM3, HOXB6, SYNGR2, UPP1, APLP1, LILRA2, TBXAS1, FTH1, ELF3, MFAP5, ODAM, CD320, ACP2, HSF1

Link: https://ncbi.nlm.nih.gov/gene/705
